# ticarcillin-6146

Organism: Homo sapiens
Source: Harmonizome dataset CMAP Signatures of Differentially Expressed Genes for Small Molecules
Set type: small molecule perturbation
Association: gene-small molecule associations by differential expression of gene following small molecule perturbation
Measurement: gene expression by microarray

Increased expression (100):
ATP9B, IRF4, CEACAM3, TMCC1, PRLH, ALAS2, RASGRP2, LAMC2, FAM182B, MAP4K1, KIR2DL2, ACADS, PRKAR1B, BCAS3, ANGEL2, NR1I2, FERMT1, WDR59, RARA, RAP2B, STX11, SH2D3A, GATM, NCS1, ONECUT2,
NES, PHC3, NTNG1, CNNM4, KCNK13, VEGFC, FST, TRD, PLPP3, MBNL2, SIX1, KLK6, MISP, ACP5, BEST2, TLN2, KHDRBS3, COL6A1, AMDHD2, GRAMD2B, INSL5, RERE, LATS1, CALCA, TMEM51,
REC8, TCF3, IFIT5, KCNIP1, DLG3, GPATCH4, SNPH, TG, ARTN, CLTA, CHRNA4, AREG, CEP250, HLA-DOA, STAP1, KLHL36, FRS2, POFUT1, PER3, KIR2DS1, ENTPD5, GNRHR, C11orf16, CCL13, RUNX1T1,
MTNAP1, FOXE1, FAIM2, SGK2, CBFA2T2, KAT8, THBS1, ZBTB20, SLCO2A1, SAA4, IPPK, FCAR, KIR2DL1, XPNPEP1, EPHA4, POU3F4, CES3, BCL2, PFN2, HUS1, U2AF2, KCNMB4, UGT2B4, FBXO31, PLCG1

Decreased expression (99):
- CDR2L (cerebellar degeneration related protein 2 like)
- HYAL3 (hyaluronidase 3)
- ZNF493 (zinc finger protein 493)
- HYAL2 (hyaluronidase 2)
- SCGB2A2 (secretoglobin family 2A member 2)
- ZNF8 (zinc finger protein 8)
- IFT74 (intraflagellar transport 74)
- KLF2 (KLF transcription factor 2)
- RNASEL (ribonuclease L)
- KANSL1L (KAT8 regulatory NSL complex subunit 1 like)
- NDE1 (nudE neurodevelopment protein 1)
- RELB (RELB proto-oncogene, NF-kB subunit)
- FJX1 (four-jointed box kinase 1)
- AAR2 (AAR2 splicing factor)
- RGS13 (regulator of G protein signaling 13)
- GABRR2 (gamma-aminobutyric acid type A receptor subunit rho2)
- OR2B6 (olfactory receptor family 2 subfamily B member 6)
- NR1D2 (nuclear receptor subfamily 1 group D member 2)
- SNX16 (sorting nexin 16)
- STBD1 (starch binding domain 1)
- WDR33 (WD repeat domain 33)
- RIGI (RNA sensor RIG-I)
- HINFP (histone H4 transcription factor)
- SLITRK5 (SLIT and NTRK like family member 5)
- WNT10B (Wnt family member 10B)
- TLE5 (TLE family member 5, transcriptional modulator)
- FBXL7 (F-box and leucine rich repeat protein 7)
- MUL1 (mitochondrial E3 ubiquitin protein ligase 1)
- SLC29A3 (solute carrier family 29 member 3)
- PIK3R2 (phosphoinositide-3-kinase regulatory subunit 2)
- JUNB (JunB proto-oncogene, AP-1 transcription factor subunit)
- EYA3 (EYA transcriptional coactivator and phosphatase 3)
- MBNL3 (muscleblind like splicing regulator 3)
- PRKAB2 (protein kinase AMP-activated non-catalytic subunit beta 2)
- AGBL5 (AGBL carboxypeptidase 5)
- SMG9 (SMG9 nonsense mediated mRNA decay factor)
- DHRS11 (dehydrogenase/reductase 11)
- RPAP1 (RNA polymerase II associated protein 1)
- CCDC6 (coiled-coil domain containing 6)
- PYGB (glycogen phosphorylase B)
- GEMIN8 (gem nuclear organelle associated protein 8)
- F3 (coagulation factor III, tissue factor)
- PANX1 (pannexin 1)
- EMSY (EMSY transcriptional repressor, BRCA2 interacting)
- TMEM209 (transmembrane protein 209)
- MACF1 (microtubule actin crosslinking factor 1)
- EXOC2 (exocyst complex component 2)
- H1-4 (H1.4 linker histone, cluster member)
- QTRT1 (queuine tRNA-ribosyltransferase catalytic subunit 1)
- VANGL1 (VANGL planar cell polarity protein 1)
- TAS2R10 (taste 2 receptor member 10)
- LDAF1 (lipid droplet assembly factor 1)
- ZCWPW1 (zinc finger CW-type and PWWP domain containing 1)
- BTF3P12 (basic transcription factor 3 pseudogene 12)
- RHOH (ras homolog family member H)
- RHBDF1 (rhomboid 5 homolog 1)
- XAB2 (XPA binding protein 2)
- COL15A1 (collagen type XV alpha 1 chain)
- ZNF322P1 (zinc finger protein 322 pseudogene 1)
- TCEA2 (transcription elongation factor A2)
- THBS4 (thrombospondin 4)
- IL24 (interleukin 24)
- NDEL1 (nudE neurodevelopment protein 1 like 1)
- C5AR1 (complement C5a receptor 1)
- ZNF428 (zinc finger protein 428)
- USP19 (ubiquitin specific peptidase 19)
- DEPDC5 (DEP domain containing 5, GATOR1 subcomplex subunit)
- AOAH (acyloxyacyl hydrolase)
- SH3TC1 (SH3 domain and tetratricopeptide repeats 1)
- COLQ (collagen like tail subunit of asymmetric acetylcholinesterase)
- NOD2 (nucleotide binding oligomerization domain containing 2)
- TOR4A (torsin family 4 member A)
- CRABP2 (cellular retinoic acid binding protein 2)
- PGAP6 (post-GPI attachment to proteins 6)
- CDADC1 (cytidine and dCMP deaminase domain containing 1)
- APBB1IP (amyloid beta precursor protein binding family B member 1 interacting protein)
- DNAJC1 (DnaJ heat shock protein family (Hsp40) member C1)
- ARID3B (AT-rich interaction domain 3B)
- CYP20A1 (cytochrome P450 family 20 subfamily A member 1)
- LAIR2 (leukocyte associated immunoglobulin like receptor 2)
- KDM7A (lysine demethylase 7A)
- NUBPL (NUBP iron-sulfur cluster assembly factor, mitochondrial)
- CA5BP1 (carbonic anhydrase 5B pseudogene 1)
- PLEKHM2 (pleckstrin homology and RUN domain containing M2)
- PRAF2 (PRA1 domain family member 2)
- SUN2 (Sad1 and UNC84 domain containing 2)
- CTDNEP1 (CTD nuclear envelope phosphatase 1)
- SLC8B1 (solute carrier family 8 member B1)
- THBS3 (thrombospondin 3)
- INA (internexin neuronal intermediate filament protein alpha)
- CLCN5 (Cl-/H+ antiporter 5)
- ACVR2A (activin A receptor type 2A)
- PSKH1 (protein serine kinase H1)
- SPR (sepiapterin reductase)
- MANSC1 (MANSC domain containing 1)
- TTLL1 (TTL family tubulin polyglutamylase complex subunit L1)
- LRFN4 (leucine rich repeat and fibronectin type III domain containing 4)
- ZBTB6 (zinc finger and BTB domain containing 6)
- RTL8C (retrotransposon Gag like 8C)
